ITCH
Homo sapiens, Harmonizome dataset CM4AI KOLF21J CRISPRi Gene Perturbation Atlas

itchy E3 ubiquitin protein ligase. This gene encodes a member of the Nedd4 family of HECT domain E3 ubiquitin ligases. HECT domain E3 ubiquitin ligases transfer ubiquitin from E2 ubiquitin-conjugating enzymes to protein substrates, thus targeting specific proteins for lysosomal degradation. The encoded protein plays a role in multiple cellular processes including erythroid and lymphoid cell differentiation and the regulation of immune responses. Mutations in this gene are a cause of syndromic multisystem autoimmune disease. Alternatively spliced transcript variants encoding multiple isoforms have been observed for this gene. [provided by RefSeq, Mar 2012] (NCBI Entrez Gene Database, 83737)

Set type: gene perturbation
Association: gene-gene perturbation associations by differential expression of gene A following perturbation of gene B
Measurement: gene expression by RNA-seq

Increased expression (248):
EQTN, ASB12, SPAG8, C1QTNF1, MID2, ASIC4, NLRP10, ITGA10, RGPD8, FOXE3, MYH15, SMIM22, AOC3, PCDHB10, GML, MICALL2, KCNF1, C3orf80, C6orf58, IL32, SIGLEC15, DPPA3, ITGB1BP2, OR9H1, PDCD1LG2,
NT5DC4, SLC2A2, ABCC2, RRAD, SP6, CPLX3, FAM181B, HIC1, S100A1, UBE2NL, NANOS3, CD96, NKAPL, SLC6A2, PKP1, NPPC, BSND, TSHZ1, CAMP, UCP1, NUDT7, CPB2, MAGED4, TUBB8, RPL3L,
C3orf22, PTGFR, OTUD6A, SLC39A5, TRIM74, ADH1A, SCNN1G, COPZ2, HBD, ABCA9, TAS2R13, TYRP1, HSD3B2, SIM1, LRTM3, PLCZ1, OR1C1, FOXC1, RASD2, ZNF441, REP15, ABO, LAMA4, CNTN6, DYNAP,
VN1R1, AANAT, SPMAP1, SPMIP9, ANKRD42-DT, H3-7, CFAP141, CABCOCO1, HAO2, DDC, GBP3, MCHR1, SMCP, ASIC3, GPR85, MTNR1B, DTHD1, PCDHA7, ATP13A5, LOC390937, PVRIG, CPED1, FPR3, SLC22A11, KLHL34,
GGT5, LGALS7B, CLDN22, CCR9, CFAP45, MIP, TLR7, C10orf67, CATSPERD, SLC22A25, SCN10A, CHRD, GPR75, MLIP, SCGB1A1, LY96, IL19, MC5R, HSPA1L, DDX4, ITGB2, SLC4A1, CRYBA4, SLC17A8, VWA7,
TMEM61, WFDC10A, OR14A16, TRPM8, CER1, TRIM50, LCT, SUPT20HL1, TEX11, HCRT, GSTT2B, RGS11, IGFBP1, CH25H, FAM135B, KCNK3, RSPH10B2, A3GALT2, KLK5, S100A14, CPZ, SULT1C3, BIN2, SERPINB3, AOC1,
KCNA2, NLRP6, VWA3B, MEPE, NRGN, COX7B2, APOA1, ZC2HC1B, ZNF835, SPDEF, NUPR1, EVPLL, ITGAL, AZU1, GPRC5D, MOG, NPBWR1, ALDH3B1, OR13G1, LGALS14, A1CF, LMAN1L, PADI4, VWA3A, EMP1,
ENTPD3, GSTM2, ANGPTL5, MMP10, GPD1, DGKG, SLC38A10, KLC1, MFAP3, SARS1, AGT, MEX3C, TRIR, EVI5L, RAB11B, CASP2, KDM2A, HECW2, KHDRBS1, STRN, TMEM52, TAGLN, CCDC178, EIF2B1, PSMG2,
PGM5, MBP, SPDYE12, GRB10, ARMCX2, NECAB1, STT3B, FHL3, DPRX, MAP2K1, USP38, CCS, CTSK, DLGAP1, BNC1, RORA, NOP58, COA4, RPL29, PGBD1, UCHL3, RASSF1, WNK1, RNF19B, STRADB,
ZNF793, AGTRAP, ARL1, RCN3, PPARGC1A, B3GNT4, TBC1D19, TCP10L, RTL10, TMX3, ATG16L1, SYCP2L, PCBP1, HMGCS1, FAM114A1, GNB1, AP3B2, CASZ1, XPNPEP3, FAM217B, USP15, PMFBP1, ANKRD40

Decreased expression (101):
- NGF (nerve growth factor)
- MMP26 (matrix metallopeptidase 26)
- ZSCAN22 (zinc finger and SCAN domain containing 22)
- SLC46A1 (solute carrier family 46 member 1)
- GUCA1B (guanylate cyclase activator 1B)
- WDR31 (WD repeat domain 31)
- TRMT2A (tRNA methyltransferase 2A)
- NLRP9 (NLR family pyrin domain containing 9)
- RORC (RAR related orphan receptor C)
- PRDM16 (PR/SET domain 16)
- RAC2 (Rac family small GTPase 2)
- IFI16 (interferon gamma inducible protein 16)
- NPB (neuropeptide B)
- ZNF648 (zinc finger protein 648)
- PSTPIP1 (proline-serine-threonine phosphatase interacting protein 1)
- IDUA (alpha-L-iduronidase)
- LGR6 (leucine rich repeat containing G protein-coupled receptor 6)
- POM121L2 (POM121 transmembrane nucleoporin like 2)
- PXDC1 (PX domain containing 1)
- SAMD15 (sterile alpha motif domain containing 15)
- CXCL14 (C-X-C motif chemokine ligand 14)
- IL6ST-DT (IL6ST divergent transcript)
- SMPDL3A (sphingomyelin phosphodiesterase acid like 3A)
- LIPH (lipase H)
- CNTNAP4 (contactin associated protein family member 4)
- NDUFA6 (NADH:ubiquinone oxidoreductase subunit A6)
- YY2 (YY2 transcription factor)
- PAG1 (phosphoprotein membrane anchor with glycosphingolipid microdomains 1)
- SERPINA5 (serpin family A member 5)
- SVOP (SV2 related protein)
- TFAP2C (transcription factor AP-2 gamma)
- TSLP (thymic stromal lymphopoietin)
- MOS (MOS proto-oncogene, serine/threonine kinase)
- PABPC1L2B (poly(A) binding protein cytoplasmic 1 like 2B)
- CALY (calcyon neuron specific vesicular protein)
- TNFRSF10C (TNF receptor superfamily member 10c)
- FIGNL1 (fidgetin like 1)
- ZNF365 (zinc finger protein 365)
- CENPH (centromere protein H)
- ZSCAN12 (zinc finger and SCAN domain containing 12)
- DCXR (dicarbonyl and L-xylulose reductase)
- TM2D3 (TM2 domain containing 3)
- CHEK1 (checkpoint kinase 1)
- SLC24A5 (solute carrier family 24 member 5)
- ADM2 (adrenomedullin 2)
- TMEM161A (transmembrane protein 161A)
- INO80B (INO80 complex subunit B)
- GABRR3 (gamma-aminobutyric acid type A receptor subunit rho3)
- SLC35F3 (solute carrier family 35 member F3)
- PPP2R5E (protein phosphatase 2 regulatory subunit B'epsilon)
- SPARCL1 (SPARC like 1)
- CPXM1 (carboxypeptidase X, M14 family member 1)
- CCSAP (centriole, cilia and spindle associated protein)
- ANXA2 (annexin A2)
- RPS14 (ribosomal protein S14)
- ATP5MF (ATP synthase membrane subunit f)
- H4C9 (H4 clustered histone 9)
- ARMCX4 (armadillo repeat containing X-linked 4)
- DNAJC9 (DnaJ heat shock protein family (Hsp40) member C9)
- ECI1 (enoyl-CoA delta isomerase 1)
- SF3B6 (splicing factor 3b subunit 6)
- SCX (scleraxis bHLH transcription factor)
- CDC37L1 (cell division cycle 37 like 1, HSP90 cochaperone)
- H2AC12 (H2A clustered histone 12)
- OSBP2 (oxysterol binding protein 2)
- SAXO1 (stabilizer of axonemal microtubules 1)
- UHRF2 (ubiquitin like with PHD and ring finger domains 2)
- COL4A5 (collagen type IV alpha 5 chain)
- PYGM (glycogen phosphorylase, muscle associated)
- TRMT1L (tRNA methyltransferase 1L)
- SCD5 (stearoyl-CoA desaturase 5)
- TMBIM1 (transmembrane BAX inhibitor motif containing 1)
- GAL3ST4 (galactose-3-O-sulfotransferase 4)
- SH3BGRL3 (SH3 domain binding glutamate rich protein like 3)
- SLC25A20 (solute carrier family 25 member 20)
- ARHGEF33 (Rho guanine nucleotide exchange factor 33)
- DNAI3 (dynein axonemal intermediate chain 3)
- FTCD (formimidoyltransferase cyclodeaminase)
- EHBP1L1 (EH domain binding protein 1 like 1)
- CMKLR2 (chemerin chemokine-like receptor 2)
- NMNAT2 (nicotinamide nucleotide adenylyltransferase 2)
- SKAP2 (src kinase associated phosphoprotein 2)
- PCDHB2 (protocadherin beta 2)
- CADM4 (cell adhesion molecule 4)
- RASGRP2 (RAS guanyl releasing protein 2)
- WASF2 (WASP family member 2)
- PEX10 (peroxisomal biogenesis factor 10)
- CHMP4B (charged multivesicular body protein 4B)
- MYO15B (myosin XVB)
- LRFN3 (leucine rich repeat and fibronectin type III domain containing 3)
- DDX28 (DEAD-box helicase 28)
- EHD3 (EH domain containing 3)
- ZNHIT3 (zinc finger HIT-type containing 3)
- TRIM69 (tripartite motif containing 69)
- IQUB (IQ motif and ubiquitin domain containing)
- ZNF799 (zinc finger protein 799)
- LGI2 (leucine rich repeat LGI family member 2)
- LCOR (ligand dependent nuclear receptor corepressor)
- EFCAB10 (EF-hand calcium binding domain 10)
- SLC2A10 (solute carrier family 2 member 10)
- DMXL2 (Dmx like 2)
